Organism: Mus musculus
Source: KnockTF
Method: differential expression after knockdown or knockout of a transcription factor or cofactor; direction is not given

Most changed genes, in the source's order (500):
Pik3ip1, B3galnt1, Myo6, Id3, Klhl10, Arg1, Osbpl5, 1700065D16Rik, Rec8, Clec1b, Macc1, Gm14743, Aldoart1, Phldb2, Cdh18, Hba-x, Tktl1, Slc22a3, 6030407O03Rik, 4933405D12Rik, Cldn8, D7Ertd443e, Ocstamp, Degs1l, Krtap4-7,
Ift172, Rxfp1, Tmem71, Btk, Vmn1r40, Svopl, Gm11346, 4930465M20Rik, Lrrc36, Tram1l1, Cldn11, Bmp7, Tm4sf20, Ttc38, Spmip3, Camsap3, Amer3, Krt16, Ms4a4b, Ccl12, Cpa3, Slc45a3, Snx32, A630023P12Rik, Arhgap36,
Sycp2, Il33, Ica1l, Hmgb4, C8g, Trim31, Glipr1l2, Kl, Pdgfrb, Nxpe4, Tff2, C6, Tbc1d2, Ripply3, Fam3b, Slc18b1, Arc, Nppc, Lta, Fbxo32, Gcgr, Hpn, Wnt3, Mxd4, Actn3,
Hps6, 1810010H24Rik, Bbs9, N4bp2l1, Chst12, Depdc7, Nlrp4e, Zfp936, Peg12, Itgae, Pgcka1, Mpzl2, Xylt2, Myh8, Cxcr4, Hmx3, Agtr1b, Slc6a4, AI506816, Adra1b, Pdcd4, Ago4, C430002N11Rik, Slc22a22, Efcab3,
1700007J10Rik, Lrsam1, Slc13a4, Lyzl1, Hmx2, Slitrk1, Bnc1, Hyal5, Gp9, St8sia4, Zfp879, Ripply2, Abca8a, Sh2d4b, Mup4, Twist2, Slc15a5, Gpr137c, Tspy-ps, 4933407G14Rik, 1810018F18Rik, Pde4d, AI507597, Angptl2, Cd70,
Gpr160, Dzip1, Gm15708, Sytl2, Dcpp1, 1810021B22Rik, Cnga1, Ankrd42, Scara3, 6330415B21Rik, Pdlim4, Gip, Igsf10, Pigb, Rcan2, Ptpn13, Dema1, Gtf2ird1, Fbln7, Cd160, Pou4f3, Celsr3, Pcdhb20, Arhgap8, Lgmn,
Lmx1a, Ttc34, Defb13, Tmem86b, Ltk, Tmt1a, Fam47e, Txnip, Timd4, Ypel3, Tas2r119, Slc25a45, Gm7694, 9130024F11Rik, Tnn, Itgb3, Zfp395, 4933417O13Rik, Armcx6, Tmem132d, Myf6, Ypel2, Reep6, Tmem91, 9230114K14Rik,
5031426D15Rik, 2810029C07Rik, Abcg3, BB031773, Nlrp9c, Ephx4, Acss1, Panx2, 4933402D24Rik, Cdkn1b, Gm19277, 9530002B09Rik, G6pd2, Zranb3, Krtap15-1, Plin2, Lpcat2b, Ggct, Chst1, Tlr1, Fbxo15, Stk10, Mrgprf, Omd, Fam47c,
Slco6b1, Mal2, 1700052I22Rik, Col17a1, BC051019, Folh1, Fam117a, 0610039K10Rik, Rhod, Lpin1, Hoxd10, Arhgap44, Rab26, Ahsg, Kcnc2, Foxo4, A330033J07Rik, Grb7, Cdh19, Acss2, Adam7, Rasa3, Abhd8, 6720468P15Rik, BC147527,
Pcyt1b, Cd200r3, Tekt3, Dsp, Omt2a, Mctp1, Kcnk12, Narf, Haus4, Fgf18, A930007I19Rik, Prl7a2, Fam170a, Miox, Or10a4, Dand5, Mybph, Lamb2, Zbtb38, Or4e2, E2f2, 4933436H12Rik, Ccdc54, Prss56, Gm5082,
Pkn1, Shroom4, Ifi204, Nkx2-1, BC048671, Stk32a, Fhl5, Wdr86, Itpka, Mgam, F3, Rbm46, Acvr2a, Obp2a, Obp1a, Tslp, Fam43a, Xcr1, Pramel6, Rfx8, Slc38a5, Krtap5-3, Enpep, Glul, Elfn2,
Rab19, Klhl24, Lamp5, Sesn1, Sit1, Cc2d2a, Cd209d, Znrf4, Defb42, Fgl2, Nmu, Akr1c20, Arhgap19, Tnfaip8l2, Vmn1r42, Slc10a2, Rcbtb2, 1700006F04Rik, Maob, Hyal6, Rgs7, Tmed11, Aatk, Muc5ac, Ly6h,
Ccnb1ip1, Rxrg, Kif2b, Trim66, Chst8, Tecpr1, Cfb, 1110028F18Rik, Cyb5rl, 4922502N22Rik, C730027H18Rik, 4930554C24Rik, Zyg11a, Ipcef1, Nkx6-1, Nfe2, Mab21l1, Gm13483, Spink5, Ucn, Wnt1, 1110020A21Rik, Serinc2, 9930012K11Rik, Tmem140,
Oplah, Mpz, Nherf4, Arhgef18, Ces1f, 1700047M11Rik, Slc4a5, Cldn23, Gata3os, Ube2d2b, Ssu2, AB124611, 1700019M22Rik, Tph2, Samd10, Gcnt7, 1810062G17Rik, Gpc2, Zbtb42, Ccdc110, Nat3, Ltbp4, Card6, Gpr176, Pi16,
Lrcol1, Fam162b, Il6, 4930503E14Rik, Aldh1a1, Arrdc5, Cadps, Treml1, Plagl1, Pcdhb5, Npas4, Sorl1, Pnliprp1, Csn1s2b, Dnmt3l, Rassf6, Thbs4, Lce3a, Plekha7, Rlbp1, Ces2e, Gpr34, Hsd3b2, Vwf, Mup3,
C4bp-ps1, Hoxb13, Il16, Osgin1, Nr4a2, 1700011B04Rik, Mmp13, Klk1b3, Dnase1, Stmn4, A530053G22Rik, Efhb, Sgsm2, Sbk1, Tmem190, Rps6ka5, Lcn5, Zfp36l2, Chst9, Spag8, Ccl2, Plk2, Thnsl2, Fam131c, Foxi1,
Pdzrn3, Crispld2, 4930558J18Rik, Ctsh, Cd79a, Ptk6, Mrgprh, Isl1, Dio3os, Sult1c1, Plekhs1, Nlrp5, Pot1b, Cyp2a12, 1700007F19Rik, Mns1, Ttll1, Pramel7, Rnf125, Cmklr1, 1700016P04Rik, Dach2, Zkscan4, Atosa, Abcg2,
Aqp3, Tacc2, Cryga, Tmem52b, Insm1, Npas2, Pitpnc1, Prss30, Vegfb, Zfp108, Rnf144a, Lrp3, Bbc3, Srpx2, Ankrd66, Vmn1r46, Lce1h, Orm1, Smpdl3a, Fezf2, Gm7056, Cdc42bpg, Tgm2, Eya2, Gucy2g,
Nipsnap3a, Snx14, Pcmtd2, Cerk, Rab37, Lonrf2, 4930481A15Rik, Dbp, 4932441J04Rik, Slc44a3, Zfp541, Ctrb1, 1700092E19Rik, Spata6, Rab31, Plk5, Rasgef1b, Klhl6, Tnf, Hoxd11, Fut7, Gimap7, P2ry14, Tbc1d30, Cnga4,
Lgals6, Lama1, Tnfsf9, Steap4, Tgm5, Cep97, Ccng2, Zfp873, Olfml2b, C8b, Gabrg2, Cfap184, Senp7, Clec12b, Ddit4, Mex3b, Klrc3, Kcns3, Gm829, Tax1bp3, Siglech, Ovol2, Me3, Cyp2c50, Olfm2

Perturbed factor: Gata3 (DataSet_11_048)
